Gene list: Striatum Protein Module pM20 (Royalblue) PMID26900923
Species: Homo sapiens
Database: Enrichr library HDSigDB Human 2021
Study: PMID:26900923
Set type: gene signatures collected for Huntington's disease research
Resource: https://www.hdinhd.org/

Genes (287):
ABCA1 ABHD4 ACAD8 ACADL ACADS ACADSB ACOX3 ACTR6 AGTPBP1 AHCYL2 AIDA AIMP2 AKAP11 ALDH1L2 ALDH9A1 AMT ANKRD17 ARFGAP1 ARHGEF12 ARID4A ARL6IP4 ARMCX2 ARMCX3 ASNS ATP13A1
ATP1A2 B4GAT1 BAALC BAZ1B BICD2 BOP1 BPHL BRI3BP C1QTNF4 CACNA2D1 CACUL1 CAND2 CCDC177 CCDC51 CCDC88C CCDC91 CD82 CDC42SE2 CHMP6 CLIC4 CNOT10 CNTN1 CNTN2 CNTN6 COBLL1
COG1 COMMD7 COQ3 COQ7 CPNE3 CRADD CREG2 CRIP1 CRTC2 CSTF2 CTIF CTSF DAZAP1 DBT DCAF1 DCTN5 DCX DECR1 DGKE DHRS1 DIDO1 DIS3 DMWD DNAJA3 DPP7
DPYSL3 DPYSL4 DSCAM DTNA EBNA1BP2 ECHDC2 ECHS1 EDC3 EGLN1 EHMT2 EIF2S3 EIF2S3B EIF3I EIF4A1 EXOSC10 FABP5 FABP5P3 FAM117B FAM120B FAM151B FAM169A FAM185A FAM20B FBXL17 FCHO2
FDX2 FEM1A FEN1 FLT1 FSD1L GAD2 GALE GATM GCDH GDI1 GGA1 GLIPR2 GLRX2 GMPPB GMPS GNAI2 GOLGA2 GPKOW GPRC5B GPT GRSF1 GTF2E2 GTF2F2 GUK1 HADH
HADHA HCN2 HDAC5 HEPACAM HGS HIP1R HM13 HMBOX1 HNRNPD HNRNPH2 ICA1L IDH1 IGFBP6 INTS1 IVD JAM2 KIF21A LAGE3 LAP3 LDHD LEMD3 LPP LRRC57 LRRFIP1 LUZP2
LY6H LYRM1 MAOA MAPT MATK MBLAC2 MBNL1 MDP1 MEA1 MECR MEIS2 METAP1 METTL26 MICALL1 MLLT11 MMAB MPP7 MRPL11 MRPL28 MRPL39 MRPL45 MRPS15 MRPS33 MSRA MTA3
MTARC2 MTERF1 MTHFS MTX3 MVP MYL6B NCOA7 NDUFS1 NDUFS7 NDUFS8 NEO1 NIT1 NOP14 NPM1 NSD3 NSUN4 NUP54 OSBPL7 OXCT1 OXSM PALLD PCBP4 PCCB PCNP PGPEP1
PLCD1 PMM1 POLR1H PPHLN1 PPIF PPM1G PPM1H PPP1R12B PPP3CB PPP4R1 PQBP1 PRICKLE2 PSMA4 PSMA6 PSMG3 PSPH PTBP1 PTER PYCR2 PYM1 RAB3IL1 RABGAP1L RAVER2 RBBP9 RBM3
RELL1 RMND5A RNF114 RNMT RPL5 RPS17 RPS21 RUFY3 RUNDC3A SAE1 SART1 SCPEP1 SDR39U1 SETD1A SETD7 SEZ6L SFXN1 SHISA4 SLC25A18 SLC35D3 SLC6A11 SMCHD1 SNRPB2 SNX24 SNX29
SNX29P2 SNX3 SNX6 SPART SPATS2L SPRYD7 SRC SSH3 TAFA2 TARDBP TGFB1I1 TIMM8A TIMP2 TLN2 TMEM259 TMEM87A TOM1 TOR1AIP1 TPH2 TPRN TRMT5 TSLIG3B TSN TUSC2 TUT1
UBA1 UBE2E3 UBL7 UROS WAPL XPNPEP3 YAP1 YES1 YTHDF1 ZDHHC20 ZNF483 ZYX
